CPC010 HEPG2 6H-BRD-K66555411-10.0
Homo sapiens, Enrichr library LINCS L1000 Chem Pert

Set type: genes differentially expressed after treatment with a drug or compound
Resource: https://clue.io/

Up-regulated or higher (114):
- ACTL7A (actin like 7A)
- PRPF18 (pre-mRNA processing factor 18)
- KAZN (kazrin, periplakin interacting protein)
- PTMA (prothymosin alpha)
- AKAP13 (A-kinase anchoring protein 13)
- NPRL2 (NPR2 like, GATOR1 complex subunit)
- CRK (CRK proto-oncogene, adaptor protein)
- IQCH (IQ motif containing H)
- DNMT1 (DNA methyltransferase 1)
- PREP (prolyl endopeptidase)
- ALG12 (ALG12 alpha-1,6-mannosyltransferase)
- RPA1 (replication protein A1)
- PGGT1B (protein geranylgeranyltransferase type I subunit beta)
- LOXL2 (lysyl oxidase like 2)
- NRTN (neurturin)
- CEP85 (centrosomal protein 85)
- FERMT2 (FERM domain containing kindlin 2)
- CCHCR1 (coiled-coil alpha-helical rod protein 1)
- KLHL22 (kelch like family member 22)
- DHRS9 (dehydrogenase/reductase 9)
- CEP76 (centrosomal protein 76)
- RNF34 (ring finger protein 34)
- LAMB4 (laminin subunit beta 4)
- DTNA (dystrobrevin alpha)
- HAVCR1 (hepatitis A virus cellular receptor 1)
- ALOX5AP (arachidonate 5-lipoxygenase activating protein)
- KCNA3 (potassium voltage-gated channel subfamily A member 3)
- FGFR4 (fibroblast growth factor receptor 4)
- LONP2 (lon peptidase 2, peroxisomal)
- PNLIPRP2 (pancreatic lipase related protein 2 (gene/pseudogene))
- CCL8 (C-C motif chemokine ligand 8)
- NR0B1 (nuclear receptor subfamily 0 group B member 1)
- GUF1 (GTP binding elongation factor GUF1)
- ARPC2 (actin related protein 2/3 complex subunit 2)
- ASF1A (anti-silencing function 1A histone chaperone)
- SFRP1 (secreted frizzled related protein 1)
- DDX31 (DEAD-box helicase 31)
- PSD4 (pleckstrin and Sec7 domain containing 4)
- DLEC1 (DLEC1 cilia and flagella associated protein)
- NR4A2 (nuclear receptor subfamily 4 group A member 2)
- RREB1 (ras responsive element binding protein 1)
- GJB5 (gap junction protein beta 5)
- TMEM94 (transmembrane protein 94)
- HSPG2 (heparan sulfate proteoglycan 2)
- IL17RC (interleukin 17 receptor C)
- ACAA2 (acetyl-CoA acyltransferase 2)
- PRKCI (protein kinase C iota)
- ITGA2B (integrin subunit alpha 2b)
- HMOX1 (heme oxygenase 1)
- PMPCA (peptidase, mitochondrial processing subunit alpha)
- CDC14B (cell division cycle 14B)
- KAT8 (lysine acetyltransferase 8)
- NPEPL1 (aminopeptidase like 1)
- PDGFRA (platelet derived growth factor receptor alpha)
- CIAPIN1 (cytokine induced apoptosis inhibitor 1)
- CMAS (cytidine monophosphate N-acetylneuraminic acid synthetase)
- ITGB3 (integrin subunit beta 3)
- ZBTB24 (zinc finger and BTB domain containing 24)
- NSUN6 (NOP2/Sun RNA methyltransferase 6)
- COPZ1 (coat protein complex I subunit zeta 1)
- IFT74 (intraflagellar transport 74)
- NR0B2 (nuclear receptor subfamily 0 group B member 2)
- RARB (retinoic acid receptor beta)
- NALF2 (NALCN channel auxiliary factor 2)
- PTPN13 (protein tyrosine phosphatase non-receptor type 13)
- KRIT1 (KRIT1 ankyrin repeat containing)
- PRDM16 (PR/SET domain 16)
- IDE (insulin degrading enzyme)
- NR3C1 (nuclear receptor subfamily 3 group C member 1)
- MFSD1 (major facilitator superfamily domain containing 1)
- PPIB (peptidylprolyl isomerase B)
- OR10J1 (olfactory receptor family 10 subfamily J member 1)
- OGT (O-linked N-acetylglucosamine (GlcNAc) transferase)
- ANK2 (ankyrin 2)
- NQO2 (N-ribosyldihydronicotinamide:quinone dehydrogenase 2)
- IMPDH1 (inosine monophosphate dehydrogenase 1)
- MRM1 (mitochondrial rRNA methyltransferase 1)
- KAZALD1 (Kazal type serine peptidase inhibitor domain 1)
- BMAL1 (basic helix-loop-helix ARNT like 1)
- ATP6V0A1 (ATPase H+ transporting V0 subunit a1)
- ABR (ABR activator of RhoGEF and GTPase)
- ST3GAL6 (ST3 beta-galactoside alpha-2,3-sialyltransferase 6)
- OR7A5 (olfactory receptor family 7 subfamily A member 5)
- MTCL1 (microtubule crosslinking factor 1)
- NCAPD2 (non-SMC condensin I complex subunit D2)
- LIMCH1 (LIM and calponin homology domains 1)
- NR2F6 (nuclear receptor subfamily 2 group F member 6)
- GFAP (glial fibrillary acidic protein)
- IGHMBP2 (immunoglobulin mu DNA binding protein 2)
- HUS1 (HUS1 checkpoint clamp component)
- KLHL26 (kelch like family member 26)
- KDM2A (lysine demethylase 2A)
- ZFAND5 (zinc finger AN1-type containing 5)
- SEC63 (SEC63 protein translocation regulator)
- KAT2B (lysine acetyltransferase 2B)
- ATP6V1C1 (ATPase H+ transporting V1 subunit C1)
- CYLD (CYLD lysine 63 deubiquitinase)
- IFNGR1 (interferon gamma receptor 1)
- IFT122 (intraflagellar transport 122)
- NRSN2 (neurensin 2)
- HMBS (hydroxymethylbilane synthase)
- PTN (pleiotrophin)
- AASS (aminoadipate-semialdehyde synthase)
- EI24 (EI24 autophagy associated transmembrane protein)
- TCP11L1 (t-complex 11 like 1)
- DICER1 (dicer 1, ribonuclease III)
- CCNB1 (cyclin B1)
- FJX1 (four-jointed box kinase 1)
- REEP4 (receptor accessory protein 4)
- TSKU (tsukushi, small leucine rich proteoglycan)
- ADRB3 (adrenoceptor beta 3)
- INVS (inversin)
- UGT8 (UDP glycosyltransferase 8)
- ING2 (inhibitor of growth family member 2)

Down-regulated or lower (43):
ACKR4, DHRS2, DPY19L4, FANCI, ADK, IL13RA1, ATXN7L1, GREM1, LOC644450, ASMT, HCG4, ICMT, CNNM3, CYB5R4, RAB11FIP2, ASGR2, ATG12, ARTN, IFNA2, TMEM161A, FDPS, CEP97, SRCAP, ART3, PIN1P1,
PLK1, DYNLL1, BAHD1, NMT1, CLDN7, CHD9, CAPRIN1, ACTB, APOL5, ARFRP1, FPGS, CENPS, BCL2, ARHGAP35, CTTN, BMP8A, CENPN, ERG
